pivampicillin-3506
Homo sapiens, Harmonizome dataset CMAP Signatures of Differentially Expressed Genes for Small Molecules

Set type: small molecule perturbation
Association: gene-small molecule associations by differential expression of gene following small molecule perturbation
Measurement: gene expression by microarray

Increased expression (98):
ADRA1A, AP2S1, APPL1, ARHGAP35, ARHGEF15, ARNT, ASIC2, ASIC4, BMP1, BMP10, C8orf44, CACNA1D, CDC14A, CDYL, COL16A1, CSF1R, CT55, CTSS, DAAM2, DCBLD2, DDIT3, DNAJB12, DOK4, ELMO1, FAM174B,
FAM184A, FGF18, FGF7, FHL1, FKBP10, GADD45GIP1, GK, GK2, GP6, GPLD1, GPSM3, GZMK, HDAC5, HEG1, HIPK3, HLA-C, HLA-DOA, HOXA10, IGHG1, KAZALD1, KAZN, KCNAB1, KRT6B, LRRC8B, MALT1,
MDM2, MDM4, MEAK7, MLLT10, N4BP2L2-IT2, NAA80, NAP1L1, NEB, NF2, NPC1, NT5E, OSGIN1, PAPOLA, PARVA, PCK1, PCNX2, PIN1, PLAGL1, PLAUR, PPP1R15A, PRMT2IP, PRR4, PTCH1, RBMS2, RIPOR2,
RO60, RPL35A, RSPH14, SCN1B, SDHB, SIGLEC5, SIRT4, SLC16A3, SLC7A1, SNTG1, ST20, TASL, TGM2, TMCC2, TNFRSF8, TRIM36, TYRP1, UTP14A, ZCCHC24, ZFAND5, ZNF112, ZNF204P, ZSWIM1

Decreased expression (99):
ABI3BP ADCY6 AGPAT3 ALPK1 ASH1L BAHCC1 BBC3 C10orf95 C19orf73 CA11 CEP85 CGA CHPF CHST8 CPSF7 CPTP CTDP1 CUEDC1 DAPP1 EMID1 EPB41L5 ERCC4 EXD3 FGF23 FKBP8
FRS2 FSD1 GALE GCHFR GINS4 GRTP1 GTF2H3 GTF2I GUSBP3 HERC6 HGSNAT HOXC10 INCENP INPP5J KDM8 KIFC1 KRT8P12 LAMB2 LARP6 LIME1 MAFB MAN2C1 MBTD1 MBTPS2 MCOLN3
MED24 MFAP2 MRPS18C NKAIN1 NPTX1 NRGN NT5C PAFAH2 PARD6A PARPBP PDK1 PHC1 PLD2 PLXNA3 PPT2 PRRG4 RASA2 RASL11B RFTN1 RNF126P1 RPAP1 RPAP2 S100A6 SCRN3 SLC27A3
SLC41A3 SLC9A1 SP1 ST3GAL5 STAG3L1 STON1 TAF13 TENT5C TESC TINF2 TLE5 TMEM115 TNFSF9 TRAF2 TRAF6 TWF2 UBQLN4 USB1 VPS11 XRCC2 ZNF324 ZNF480 ZNF652 ZNF701
